Triamcinolone_A-427
Homo sapiens, Harmonizome dataset Tahoe Therapeutics Tahoe 100M Perturbation Atlas

Triamcinolone perturbation in A-427 cell line (Tahoe Therapeutics)

Set type: drug perturbation
Association: gene-drug perturbation associations by differential expression of gene following drug perturbation
Measurement: gene expression by RNA-seq

Increased expression (100):
EEF2, ANXA1, EGR1, RAB7A, PDE4D, YAP1, FUS, HNRNPA1, SEMA3A, SMURF2, ALDH1A1, HSPA9, ADIPOR2, CSNK1A1, TMEM41B, CALR, YBX3, MACF1, NFAT5, RERE, TPM3, DST, PITPNC1, PABPC1, KMT2D,
PCDH7, ACTG1, SERPINB2, HUWE1, ERBIN, EIF4G1, LOC112694756, EIF4B, UAP1, ANKRD17, BPTF, SLC7A11, BRD2, KPNB1, FLNA, HNRNPH1, PDK4, ARID1A, HSPA8, GJA1, PLEC, ETV6, DYNC1H1, P4HB, DDX5,
TFPI, DOCK1, CUBN, JUN, MKI67, USP9X, ASXL2, PRRC2A, NONO, ERC1, WNK1, ARHGEF11, RBM39, HIVEP2, ZFAND3, NLGN1, MARCHF4, NOLC1, FAT1, AFF4, SCD, SMC1A, HDAC4, MYH9, ARID1B,
CMIP, STAT3, NUMA1, RIMS2, TRA2B, LOC102724023, TEAD4, PKM, DNAJC5, MTCL1, QRICH1, PRRC2B, JMJD1C, LMO7, SRRM2, LAMC1, ATP11A, PUM1, NCAPD2, M6PR, SREBF2, MYPN, NRXN3, NCOR2, CELF2

Decreased expression (100):
SLC2A3, RPS2, NPM1, MGAT4C, STARD4, BCHE, GAPDH, ERBB4, LRRTM4, CXADR, BIRC2, NUCKS1, ZBTB20, RPLP2, ATP5F1B, CLDN1, ZNF804A, TOP2A, KIF5B, HMGA1, RPS6, GOLGA4, ACTR2, ETNK1, DKK1,
TAS2R14, PHF3, CPOX, KIAA1328, RPS19, SYT1, FNDC3B, TAF1D, SETD5, BIRC3, EPHA5, PNISR, TENM3, CNRIP1, SBF2, U2SURP, LCORL, SUCO, LRPPRC, MLLT10, PIK3CA, THOC1, ROBO2, ZNF292, AREG,
RAP1B, TMEM123, SP3, CDH18, IPMK, VCL, TNPO1, RPS24, LMAN1, RPL19, MED13L, MAP3K2, WDPCP, AP3B1, ANKIB1, ARL6IP1, RYK, RPL11, CALM2, THOC2, GMPS, STRN3, PUM2, ZFR, CKAP5,
EIF2A, GNAI1, RRM2, KMT2E, SMAD5, ERRFI1, ADAM9, RPL32, TMEM167A, CFDP1, RNF128, MEMO1, RSRC1, ADNP, YEATS2, RPL27A, NEK7, XPO1, SOS1, VPS54, MARCHF7, RPS5, KLHL24, RPL21, KDM3A
